Entecavir (monohydrate)_HepG2/C3A
Homo sapiens, Harmonizome dataset Tahoe Therapeutics Tahoe 100M Perturbation Atlas

Entecavir (monohydrate) perturbation in HepG2/C3A cell line (Tahoe Therapeutics)

Set type: drug perturbation
Association: gene-drug perturbation associations by differential expression of gene following drug perturbation
Measurement: gene expression by RNA-seq

Increased expression (100):
AKAP12, ERRFI1, FN1, PLCB1, PLOD2, GBE1, SAMD4A, RERE, AGAP1, FNDC3B, SPTBN1, ASPH, ATXN1, ERO1A, ELL2, ITGA2, AFDN, DSPP, RUNX1, HIVEP2, IGF2, KDM3A, RALGAPA2, TRIO, DTNA,
ITGB1, DCBLD2, STAT1, EHBP1, FLNB, VCL, FRMD5, DIP2B, MSI2, SORL1, ZFAND3, IGF1R, KIAA1217, KDM4C, PTPRN2, MACF1, PEG3, HOOK2, TBC1D22A, GPC6, PICALM, HNRNPU, GRB10, ARFGEF3, LRMDA,
GMDS, NEDD4L, SMAD3, MAGI2, ANO6, PAWR, TNS1, PRELID2, INSIG2, ESYT2, MDM2, BIRC6, CPEB4, SNTB1, RBM39, DOCK4, PLEKHA1, ARHGAP9, ARHGAP5, EIF4G3, STRN3, PTTG1IP, RIGI, SLC41A2, EEF1A1,
CCNY, GSE1, PRAG1, DST, BNIP3L, FOXP1, PHF3, DSCAM, ITCH, ASAP1, MALRD1, CORO1C, CAMTA1, WWC2, NBAS, SBF2, ITGAV, RNF213, MYH9, JMJD1C, WAC, FMNL2, DENND1A, IGF2BP2, FAT1

Decreased expression (100):
- SERPINA1 (serpin family A member 1)
- MT2A (metallothionein 2A)
- SERPINE1 (serpin family E member 1)
- SERPINA3 (serpin family A member 3)
- TIMP1 (TIMP metallopeptidase inhibitor 1)
- GAPDH (glyceraldehyde-3-phosphate dehydrogenase)
- APOA2 (apolipoprotein A2)
- RPS6 (ribosomal protein S6)
- FTL (ferritin light chain)
- TPT1 (tumor protein, translationally-controlled 1)
- C3 (complement C3)
- IGFBP1 (insulin like growth factor binding protein 1)
- RPS8 (ribosomal protein S8)
- RPL11 (ribosomal protein L11)
- PABPC1 (poly(A) binding protein cytoplasmic 1)
- RPS19 (ribosomal protein S19)
- RPL37A (ribosomal protein L37a)
- RPLP1 (ribosomal protein lateral stalk subunit P1)
- HSP90AA1 (heat shock protein 90 alpha family class A member 1)
- CCL20 (C-C motif chemokine ligand 20)
- GPC3 (glypican 3)
- RPL35A (ribosomal protein L35a)
- HSP90B1 (heat shock protein 90 beta family member 1)
- RPS12 (ribosomal protein S12)
- AHSG (alpha 2-HS glycoprotein)
- APOA1 (apolipoprotein A1)
- APOB (apolipoprotein B)
- RPLP2 (ribosomal protein lateral stalk subunit P2)
- RPLP0 (ribosomal protein lateral stalk subunit P0)
- RPL34 (ribosomal protein L34)
- RPL31 (ribosomal protein L31)
- APOE (apolipoprotein E)
- FBF1 (Fas binding factor 1)
- CPE (carboxypeptidase E)
- RPS3 (ribosomal protein S3)
- RPL32 (ribosomal protein L32)
- RACK1 (receptor for activated C kinase 1)
- RPL12 (ribosomal protein L12)
- RPS13 (ribosomal protein S13)
- RPS24 (ribosomal protein S24)
- HSP90AB1 (heat shock protein 90 alpha family class B member 1)
- RPS23 (ribosomal protein S23)
- RPL26 (ribosomal protein L26)
- RPL23 (ribosomal protein L23)
- RPL19 (ribosomal protein L19)
- RPL9 (ribosomal protein L9)
- ENO1 (enolase 1)
- HSPD1 (heat shock protein family D (Hsp60) member 1)
- RPS29 (ribosomal protein S29)
- TMSB10 (thymosin beta 10)
- PTMA (prothymosin alpha)
- RPS21 (ribosomal protein S21)
- RPS14 (ribosomal protein S14)
- SDC4 (syndecan 4)
- TFPI (tissue factor pathway inhibitor)
- MARCKS (myristoylated alanine rich protein kinase C substrate)
- RPS27A (ribosomal protein S27a)
- TM4SF1 (transmembrane 4 L six family member 1)
- RPS5 (ribosomal protein S5)
- RPL5 (ribosomal protein L5)
- NUCKS1 (nuclear casein kinase and cyclin dependent kinase substrate 1)
- GNAS (GNAS complex locus)
- S100A9 (S100 calcium binding protein A9)
- RPL36 (ribosomal protein L36)
- B2M (beta-2-microglobulin)
- IER3 (immediate early response 3)
- RPS25 (ribosomal protein S25)
- AMBP (alpha-1-microglobulin/bikunin precursor)
- RPL8 (ribosomal protein L8)
- RPL7A (ribosomal protein L7a)
- LYZ (lysozyme)
- EEF2 (eukaryotic translation elongation factor 2)
- DHRS2 (dehydrogenase/reductase 2)
- CST3 (cystatin C)
- RPL10A (ribosomal protein L10a)
- APOH (apolipoprotein H)
- RPS11 (ribosomal protein S11)
- RPL37 (ribosomal protein L37)
- ID2 (inhibitor of DNA binding 2)
- TRIM26 (tripartite motif containing 26)
- RPS10 (ribosomal protein S10)
- RPL27 (ribosomal protein L27)
- RPL17-C18orf32 (RPL17-C18orf32 readthrough)
- PSMA7 (proteasome 20S subunit alpha 7)
- RPS16 (ribosomal protein S16)
- RPL35 (ribosomal protein L35)
- ATP5F1E (ATP synthase F1 subunit epsilon)
- PNRC1 (proline rich nuclear receptor coactivator 1)
- RPL28 (ribosomal protein L28)
- KTN1 (kinectin 1)
- RPL27A (ribosomal protein L27a)
- IL32 (interleukin 32)
- RPL13A (ribosomal protein L13a)
- EIF5B (eukaryotic translation initiation factor 5B)
- PFN1 (profilin 1)
- IFITM1 (interferon induced transmembrane protein 1)
- MT1X (metallothionein 1X)
- ICAM1 (intercellular adhesion molecule 1)
- RPL15 (ribosomal protein L15)
- RPL38 (ribosomal protein L38)
